Organism: Homo sapiens
Source: Enrichr library LINCS L1000 Chem Pert
Set type: genes differentially expressed after treatment with a drug or compound
Resource: https://clue.io/

Up-regulated or higher (99):
- COMMD8 (COMM domain containing 8)
- OGFOD1 (2-oxoglutarate and iron dependent oxygenase domain containing 1)
- CARMIL1 (capping protein regulator and myosin 1 linker 1)
- IGFBP6 (insulin like growth factor binding protein 6)
- ARHGAP28 (Rho GTPase activating protein 28)
- ZNHIT1 (zinc finger HIT-type containing 1)
- RADX (RPA1 related single stranded DNA binding protein, X-linked)
- ZNF93 (zinc finger protein 93)
- AQP7 (aquaporin 7)
- HTR3A (5-hydroxytryptamine receptor 3A)
- KCNMA1 (potassium calcium-activated channel subfamily M alpha 1)
- ABHD6 (abhydrolase domain containing 6, acylglycerol lipase)
- ZRSR2 (zinc finger CCCH-type, RNA binding motif and serine/arginine rich 2)
- CORO1A (coronin 1A)
- COPZ1 (coat protein complex I subunit zeta 1)
- KIAA0509
- FAM50A (family with sequence similarity 50 member A)
- DLGAP1 (DLG associated protein 1)
- UBR7 (ubiquitin protein ligase E3 component n-recognin 7)
- ATP2B1 (ATPase plasma membrane Ca2+ transporting 1)
- BHLHE40 (basic helix-loop-helix family member e40)
- CTSE (cathepsin E)
- BAHCC1 (BAH domain and coiled-coil containing 1)
- ADAM12 (ADAM metallopeptidase domain 12)
- JPT2 (Jupiter microtubule associated homolog 2)
- ITGA4 (integrin subunit alpha 4)
- LRP3 (LDL receptor related protein 3)
- CPNE6 (copine 6)
- P2RY2 (purinergic receptor P2Y2)
- ANKRA2 (ankyrin repeat family A member 2)
- BICD2 (BICD cargo adaptor 2)
- GPRASP3 (G protein-coupled receptor associated sorting protein family member 3)
- CEP76 (centrosomal protein 76)
- CLU (clusterin)
- GAS2 (growth arrest specific 2)
- FAM153A (family with sequence similarity 153 member A)
- CDC40 (cell division cycle 40)
- UBQLN2 (ubiquilin 2)
- ENDOU (endonuclease, poly(U) specific)
- NPRL2 (NPR2 like, GATOR1 complex subunit)
- ANXA11 (annexin A11)
- POLR1HASP (POLR1H antisense, pseudogene)
- CEP68 (centrosomal protein 68)
- CYLD (CYLD lysine 63 deubiquitinase)
- COL4A3 (collagen type IV alpha 3 chain)
- CDC42EP4 (CDC42 effector protein 4)
- NRXN2 (neurexin 2)
- FAM149B1 (family with sequence similarity 149 member B1)
- ACAA2 (acetyl-CoA acyltransferase 2)
- PIGF (phosphatidylinositol glycan anchor biosynthesis class F)
- SYNRG (synergin gamma)
- KDM4A (lysine demethylase 4A)
- PLEKHH3 (pleckstrin homology, MyTH4 and FERM domain containing H3)
- ZNF839 (zinc finger protein 839)
- BLCAP (BLCAP apoptosis inducing factor)
- IGF1R (insulin like growth factor 1 receptor)
- ZZEF1 (zinc finger ZZ-type and EF-hand domain containing 1)
- ZP2 (zona pellucida glycoprotein 2)
- APBA1 (amyloid beta precursor protein binding family A member 1)
- ALG12 (ALG12 alpha-1,6-mannosyltransferase)
- ATRAID (all-trans retinoic acid induced differentiation factor)
- MIA2 (MIA SH3 domain ER export factor 2)
- TMEM62 (transmembrane protein 62)
- BBIP1 (BBSome interacting protein 1)
- MEAK7 (MTOR associated protein MEAK7)
- TDRD3 (tudor domain containing 3)
- SH3BP5 (SH3 domain binding protein 5)
- ANGEL2 (angel homolog 2)
- CYP2E1 (cytochrome P450 family 2 subfamily E member 1)
- DRAM1 (DNA damage regulated autophagy modulator 1)
- CHD8 (chromodomain helicase DNA binding protein 8)
- ENSA (endosulfine alpha)
- AURKA (aurora kinase A)
- TAFAZZIN (tafazzin, phospholipid-lysophospholipid transacylase)
- PRPF18 (pre-mRNA processing factor 18)
- CPD (carboxypeptidase D)
- ARID4B (AT-rich interaction domain 4B)
- NQO2 (N-ribosyldihydronicotinamide:quinone dehydrogenase 2)
- ZNRF4 (zinc and ring finger 4)
- ATRX (ATRX chromatin remodeler)
- ZNF84 (zinc finger protein 84)
- CAD (carbamoyl-phosphate synthetase 2, aspartate transcarbamylase, and dihydroorotase)
- KAZN (kazrin, periplakin interacting protein)
- ABCC5 (ATP binding cassette subfamily C member 5)
- TBC1D1 (TBC1 domain family member 1)
- MVB12B (multivesicular body subunit 12B)
- TAPBPL (TAP binding protein like)
- CTBP2 (C-terminal binding protein 2)
- SFRP1 (secreted frizzled related protein 1)
- NALF1 (NALCN channel auxiliary factor 1)
- HOMER2 (homer scaffold protein 2)
- LMX1B (LIM homeobox transcription factor 1 beta)
- NEMP1 (nuclear envelope integral membrane protein 1)
- ID4 (inhibitor of DNA binding 4)
- KAT8 (lysine acetyltransferase 8)
- DKFZP434A062 (uncharacterized LOC26102)
- ZPBP (zona pellucida binding protein)
- NPR1 (natriuretic peptide receptor 1)
- MPZL1 (myelin protein zero like 1)

Down-regulated or lower (88):
ABCD1 ACOX1 ADCY2 ADD3 ADGRB1 AKAP13 ALDOC AMD1 ANK1 ANXA11 APOE ARHGAP35 ARID5B ARRB2 ATP2A3 BABAM2 BAHD1 C6orf62 CALCRL CAPRIN2 CASKIN2 CASP10 CD3G CD7 CDH4
CDT1 CEBPE CELA2B CENPM CENPN CEP83 CES3 CHD3 CHN1 COPB2 DNAH17 DNAJA2 DNAJC4 DNAJC9 DPM3 DPY19L2P2 DSP DUSP3 DYNLL1 EDA ELK1 ELK4 EPX ERBB2 ERC2-IT1
EZH1 FAM120A FAM163A FBRS FGFR2 FLT1 FN1 GAR1 GPR161 HCG4 HSPH1 IGFBP1 IGFBP2 IGHM KIF14 LSR MELK MNAT1 MYDGF MYL9 NFIL3 NOP14-AS1 PDIA6 PIN1 PRB1
RAB31 RAI14 RALA RBM15B SKP1 SPAG7 SYNE2 TOPBP1 TPD52L2 WIPF2 ZNF451 ZSCAN18 ZSCAN2

Gene list: CPD001 MCF7 24H-mebendazole-10.0
